Salicylic acid_SW 1271
Homo sapiens, Harmonizome dataset Tahoe Therapeutics Tahoe 100M Perturbation Atlas

Salicylic acid perturbation in SW 1271 cell line (Tahoe Therapeutics)

Set type: drug perturbation
Association: gene-drug perturbation associations by differential expression of gene following drug perturbation
Measurement: gene expression by RNA-seq

Increased expression (100):
CAPRIN2 ANXA1 BIRC3 ANXA2 FMNL2 SMAD3 APLP2 GIGYF2 PPP1R15A BRD2 CEP250 MTREX PRKDC EEF2 PHLDB2 MYH9 POTEF HNRNPC SLC2A3 YPEL5 DYNC1H1 DGKD GLS2 MSN HSP90AB1
SPTAN1 SEMA4B FOS HIVEP2 KDM6A MATR3 CCNL1 GPRC5A JMJD1C BPTF IFRD1 YTHDF3 EIF4G2 DIAPH1 TCP1 PTK2 EIF4G1 KDM2A SDC4 HILPDA HELZ POLR2A OXSR1 PSMD14 SREK1
DYRK1A TBC1D23 RICTOR TNIP1 RND3 JUN DSCAM IRAK2 SAMD4A PEAK1 DHX15 ETS1 ATP2B1 YTHDC1 DDX39B GATAD2B EIF2AK3 PCMT1 ZNF292 PBX3 FUBP1 REV3L RAD23B PCLO STAT3
BAZ2B PIK3C3 CEP295 EMP1 CYTH1 HSP90B1 USP9X ATP13A3 NAA35 CSPP1 CSNK1A1 CORO1C MSI2 NEDD4L RCOR1 EIF3A HBP1 NIBAN2 SIN3A ARF4 NFE2L1 ZCCHC7 NPTN SETD5 PER1

Decreased expression (100):
- GAPDH (glyceraldehyde-3-phosphate dehydrogenase)
- TPT1 (tumor protein, translationally-controlled 1)
- SMYD3 (SET and MYND domain containing 3)
- ATM (ATM serine/threonine kinase)
- GOLGA4 (golgin A4)
- HMGA2 (high mobility group AT-hook 2)
- TAS2R14 (taste 2 receptor member 14)
- OSMR (oncostatin M receptor)
- N4BP2L2 (NEDD4 binding protein 2 like 2)
- MTHFD1L (methylenetetrahydrofolate dehydrogenase (NADP+ dependent) 1 like)
- PTMA (prothymosin alpha)
- ERCC6L2 (ERCC excision repair 6 like 2)
- SLC38A2 (solute carrier family 38 member 2)
- CENPF (centromere protein F)
- IGF2 (insulin like growth factor 2)
- DPYD (dihydropyrimidine dehydrogenase)
- AP3B1 (adaptor related protein complex 3 subunit beta 1)
- IARS1 (isoleucyl-tRNA synthetase 1)
- HSPA5 (heat shock protein family A (Hsp70) member 5)
- AEBP2 (AE binding protein 2)
- TAF1D (TATA-box binding protein associated factor, RNA polymerase I subunit D)
- FMN1 (formin 1)
- ATG7 (autophagy related 7)
- BCAS3 (BCAS3 microtubule associated cell migration factor)
- AGAP1 (ArfGAP with GTPase domain, ankyrin repeat and PH domain 1)
- APOLD1 (apolipoprotein L domain containing 1)
- FBXL7 (F-box and leucine rich repeat protein 7)
- MON2 (MON2 regulator of endosome-to-Golgi trafficking)
- ZBTB20 (zinc finger and BTB domain containing 20)
- RDX (radixin)
- TM4SF1 (transmembrane 4 L six family member 1)
- TOP2A (DNA topoisomerase II alpha)
- ERRFI1 (ERBB receptor feedback inhibitor 1)
- PHF3 (PHD finger protein 3)
- PALM2AKAP2 (PALM2 and AKAP2 fusion)
- MBD5 (methyl-CpG binding domain protein 5)
- LRCH3 (leucine rich repeats and calponin homology domain containing 3)
- LDHA (lactate dehydrogenase A)
- STXBP5 (syntaxin binding protein 5)
- TPX2 (TPX2 microtubule nucleation factor)
- CANX (calnexin)
- FBXO11 (F-box protein 11)
- ANGPTL4 (angiopoietin like 4)
- DNAAF9 (dynein axonemal assembly factor 9)
- ARPC2 (actin related protein 2/3 complex subunit 2)
- ANKRD12 (ankyrin repeat domain 12)
- CDKAL1 (CDKAL1 threonylcarbamoyladenosine tRNA methylthiotransferase)
- TBC1D5 (TBC1 domain family member 5)
- SLC25A37 (solute carrier family 25 member 37)
- AKAP9 (A-kinase anchoring protein 9)
- CD44 (CD44 molecule (IN blood group))
- CCDC88A (coiled-coil and HOOK domain protein 88A)
- CKAP2 (cytoskeleton associated protein 2)
- DNER (delta/notch like EGF repeat containing)
- IGFBP3 (insulin like growth factor binding protein 3)
- NCOR1 (nuclear receptor corepressor 1)
- CCDC138 (coiled-coil domain containing 138)
- GPATCH8 (G-patch domain containing 8)
- PDCD6IP (programmed cell death 6 interacting protein)
- ANLN (anillin, actin binding protein)
- STARD4 (StAR related lipid transfer domain containing 4)
- NBEAL1 (neurobeachin like 1)
- TANC2 (tetratricopeptide repeat, ankyrin repeat and coiled-coil containing 2)
- PITPNC1 (phosphatidylinositol transfer protein cytoplasmic 1)
- AP2B1 (adaptor related protein complex 2 subunit beta 1)
- EXOC4 (exocyst complex component 4)
- ZC3HAV1 (zinc finger CCCH-type containing, antiviral 1)
- BABAM2 (BRISC and BRCA1 A complex member 2)
- SMC4 (structural maintenance of chromosomes 4)
- PCED1B (PC-esterase domain containing 1B)
- SNX14 (sorting nexin 14)
- CCNH (cyclin H)
- MINDY2 (MINDY lysine 48 deubiquitinase 2)
- ZEB1 (zinc finger E-box binding homeobox 1)
- NEDD4 (NEDD4 E3 ubiquitin protein ligase)
- DEK (DEK proto-oncogene)
- PAFAH1B1 (platelet activating factor acetylhydrolase 1b regulatory subunit 1)
- UGCG (UDP-glucose ceramide glucosyltransferase)
- KIAA1328 (KIAA1328)
- BMPR2 (bone morphogenetic protein receptor type 2)
- IL6ST (interleukin 6 cytokine family signal transducer)
- ARHGAP5 (Rho GTPase activating protein 5)
- GBE1 (1,4-alpha-glucan branching enzyme 1)
- AHNAK (AHNAK nucleoprotein)
- GOLGB1 (golgin B1)
- C6orf62 (chromosome 6 open reading frame 62)
- PCNX4 (pecanex 4)
- DENND5B (DENN domain containing 5B)
- NIPBL (NIPBL cohesin loading factor)
- GNAS (GNAS complex locus)
- SERPINE2 (serpin family E member 2)
- KIF4A (kinesin family member 4A)
- RSF1 (remodeling and spacing factor 1)
- RPL26 (ribosomal protein L26)
- LCORL (ligand dependent nuclear receptor corepressor like)
- NT5E (5'-nucleotidase ecto)
- BTG1 (BTG anti-proliferation factor 1)
- CLTC (clathrin heavy chain)
- SPDL1 (spindle apparatus coiled-coil protein 1)
- ARID1B (AT-rich interaction domain 1B)
